Gene list: AD-16-HL96_0.1uM (part 2 of 2)
Species: Homo sapiens
Database: Harmonizome dataset NIBR DRUG-seq U2OS MoA Box Gene Expression Profiles
Description: Dose=0.1uM, Nannocystin A, Elongation factor 1 alpha 1 inhibitor targeting EEF1A1 (Novartis, 132087316)
Link: https://pubchem.ncbi.nlm.nih.gov/compound/132087316
Set type: drug perturbation
Association: gene-drug perturbation associations by differential expression of gene following drug perturbation
Measurement: gene expression by RNA-seq

Increased expression, continued:
ERFE, FAM24B, RNF6, PSENEN, GTF2A2, GFOD1, SFMBT1, OSBP, ZNF16, RPAIN, PIGA, HTATIP2, TEAD1, ZNF282, LMBRD1, KRCC1, LTN1, AGAP5, C1orf54, MAGEA1, RNF214, NFYB, TATDN2, UBXN2B, MAIP1,
ADGRL1, SELENOW, PNPO, EED, GPATCH2L, CATSPERG, CNTROB, CT45A10, CAMK2D, BAMBI, CLTA, SIDT2, CSTF1, FLVCR2, MTMR11, ITGAV, ZNF2, PLIN3, ANKRA2, PLXNA3, RNF139, TNRC6C, DENND6B, PRPSAP2, NKAIN4,
PIGT, HES7, CRYBG3, DNTTIP1, IQCB1, TMEM39A, FAF1, ZNF696, MROH8, GRHL3, PPP3CC, TCF20, PLCG2, UTP6, ZNF432, RNF113A, ZNF304, NCBP1, RAMAC, WDR75, SLC2A14, ZCCHC8, ARG2, DENND4A, PHF21A,
TMEM181, NAA50, RAB2B, TMEM192, NFX1, PALD1, NEMP1, GLYR1, UBA6, HNRNPDL, HOXA1, PDE6G, RASAL2, RNASET2, CWC22, ALKBH1, EXOC8, TSGA10, HECTD1, SH3RF1, RBSN, BTG1, MKRN1, YAP1, HIVEP1,
UPF2, TRNT1, MLLT6, SCYL2, ATP2A2, USP19, ZNF627, CNST, EPB41L2, SLC35D1, SELENOO, PCNX4, DNAL4, GOLPH3, COA6, RNF44, PMAIP1, AMOTL2, SYTL5, STK10, WAPL, PIGO, ASAP1, MCM8, PWWP2A,
SERTAD3, RSF1, ACAA1, SLC35F6, ZNF354B, SLC8B1, SEC23B, FBXL3, CSNK1A1, SLC4A7, TMEM208, PHLPP2, RRP15, SYPL1, SERINC5, TRIM41, TFPI, EAPP, CTTNBP2NL, BAG3, RDH16, CA13, TBC1D12, DNAJC7, PRSS27,
FAM193A, RUFY1, ABI2, ANAPC10, SREK1IP1, FAM169A, ZBTB10, PRKG1, NIP7, P4HA1, TYW1, BDKRB1, OSTC, DCAF4, KMT2B, STXBP3, TRMT44, MSX2, PRKCZ, PLS1, FBXO41, PEX14, DOCK3, COQ5, DLAT,
KLHL18, FER, NDUFAF2, TSTD2, ZNF557, UTRN, HPCAL4, ATP13A1, AP2A2, ARL4A, SEC62, MSRA, FAM53B, IMPA1, ANKRD28, CCZ1B, RABGGTB, ZNF585A, MERTK, EEF1B2, METTL14, BRINP1, RPL10L, LRRC58, OSCP1,
KAT6A, TIMM9, CHD6, PIK3C3, C21orf91, S1PR2, MECR, TBC1D15, BANK1, CENPL, KLHL36, EXOSC1, TMEM231, PPTC7, TGFBRAP1, PNPLA3, ANKRD13C, KHDC4, CCDC18, WBP4, DNAH14, U2AF2, MICAL3, B3GNT2, SLC35F5,
WDR7, ZNF267, TIGD6, GCNT2, C8orf88, SECISBP2L, CCDC93, ASAP2, RDH11, EFL1, PGGT1B, MTMR6, EPAS1, FRYL, FBXO46, CLPX, EXOSC3, ITSN2, WDPCP, DLST, PMPCB, ZNF292, PABPC4, MRPL45, DDAH2,
ARL13B, CNOT11, DVL3, REPS2, MOK, NBPF12, GSTM3, PCSK5, TAS2R14, PSG9, DNMT3A, PPIG, MINDY3, NIPAL1, ZNF620, ZNF319, ZDHHC23, CD55, FAM161B, GDAP2, MIER2, ZNF12, CHST8, CYP27B1, PICALM,
SMOC2, DDA1, PRCP, ERICH1, USP42, IQGAP1, ATXN3, VGLL3, WASHC4, GIGYF1, KCTD9, SYNJ1, IRGQ, CLOCK, KCTD5, ACSL1, FNDC3A, MYLIP, PSMA3, CYB561, FTSJ3, CRNKL1, DHX36, PPP1R14C, GPHN,
PAN3, GTPBP4, SLC25A4, RPL26L1, PPP1R7, BTG2, LBR, CDC73, PAPOLG, KCNQ2, GFPT2, ABL1, TMEM132A, NHLRC2, CCDC160, ICE2, ACAP1, GALNT18, SLC66A1, LIN54, USP20, EPC2, NR2C1, ATP6V1A, COG1,
ZNF646, SLC4A5, SLC16A9, DEDD2, F3, ZDHHC17, DNTTIP2, BZW1, APOLD1, TOB1, MAGI3, SLC25A44, PFDN4, HEATR1, HYPK, CAMLG, ANKRD34A, FKBP5, LDLR, TBCK, LCLAT1, MRPS30, CBFA2T2, ROCK1, MED13L,
RELL1, SGTB, STRIP2, DUS4L, LRRC40, NAMPT, SNX25, RAPGEF2, VPS35L, MAN2A2, NDUFC2-KCTD14, FAM151B, AKR1B10, SNRPB2, GYG1, MMP17, PABPN1, REXO4, RAP2C, ATP13A3, MON1B, PLPPR2, ARRDC2, TMEM18, DNAJB2,
LARP4, DNAJC6, ZNF772, DOT1L, EPN2, OBI1, CPT1B, SHOX2, ARHGDIB, HS2ST1, NUP160, VPS4B, ALDH6A1, PKN2, PLA2G15, ENY2, RANBP2, ZNF26, KANSL1

Decreased expression (2442):
EIF4EBP1 TUBB RPS18 RPL27A CISD3 RPS11 DTYMK KRT81 RPL18A RPS4X MRPL13 RPS10 RPLP0 RPL18 CRYAB PDXK CENPM RPL13A RPL23 SIVA1 TUBA1B RPL28 TUBG1 RPL32 SRMS
RPS28 CENPX RPS19 NDUFAF8 METTL26 RPL8 ARPC1B RPS14 NME1-NME2 RPL7A RPL11 PDLIM1 RBFA RPS8 RPSA RPS17 TMEM160 HSPA8 ATP5MC1 RPS5 RPL34 CCDC167 HSPB1 HSPA1A KRT75
RPL15 RRM2 SCD GINS2 LAGE3 TRAPPC1 MRPL57 PCLAF URGCP-MRPS24 NME4 RPL19 CARHSP1 PSMB5 RPL36 TPM1 MRPS11 TBCB TYMS UQCC3 LSM10 NTHL1 VKORC1 RPL35 PRDX1 AKR7A2
RPS7 GAMT REXO2 TEDC2 DCTPP1 DNPH1 PGP PAFAH1B3 RBP1 SNRNP25 OAZ1 TFDP1 PCBD1 RPS16 PTRHD1 MRPS26 RPL27 ARPC1A TMSB4X RPS26 TUBA3C NDUFB10 NDUFB7 TSPO PGK1
GSTM4 MRPS34 RPL5 STEAP3 MRPL14 PTMA POLR3K UBL4A MIMS2 LSM7 CLPTM1L PDZD2 C1orf53 NNMT LOXL1 STOML2 LRRC20 LSM4 SDF2L1 ZNF90 MCM6 CBX2 RPS15 UBAC1 POMGNT2
TMEM109 MYEOV CLMB RPS13 CDCA3 SDC1 NDRG3 COX5B DAG1 NDN RPL31 ATOX1 LAYN VOPP1 COX8A TPI1 AP1S1 C1orf122 CPA4 TMEM219 CKAP4 UQCC2 GSDMD MPG RPS3
AMIGO2 RPL30 MRPL17 RACK1 BCL7C POP5 MXD3 HCFC1R1 PHPT1 TUBB6 RNF187 NT5DC2 PACSIN3 DHCR7 SERPINH1 RPS23 MPST SSC4D MICOS13 ATP5F1D CDCA4 TIMCC RAB34 COMMD4 ID1
COA3 SLC25A37 RPL7 NIPSNAP1 F2R POLR2J TCF19 VPS28 CXCL14 RPL6 ZNF32 ANXA6 CCT7 NBEAL1 CCDC80 HIGD2A TWF2 RNPEP CALM3 ERG28 SNRPN ANAPC11 S100A11 IMPDH1 PLCXD1
SH3BGRL3 IMPDH2 RPS6 CRIP2 NENF CNPY4 VIM SAC3D1 CKLF TMEM223 AP2S1 TXNL4A RPLP1 GAS2L1 ARL2 TGM2 HAX1 CTDSPL P4HA2 TMEM97 PMEPA1 MCM5 TUBA1A HNRNPAB LAMTOR2
TUBA1C POP7 KRT17 CCT3 IMPA2 RPS20 DNAJC9 ALKBH7 MTHFD2 RPS21 USP5 NME3 RTL8A AHSA1 DNAJB1 NDUFAF3 ECH1 GPT2 MZT2B DGCR6L UCP2 RPS15A RPS27L PTPN18 PKM
ATP5MC2 PHGDH APRT CYB5A ENO1 NEIL2 GALK1 RTL8C MZT2A FAM20C SYNGR1 FADS2 TACC3 COMMD9 LARP6 RPS24 NDUFB9 NR2F6 HSP90AB1 ARF5 RPL23A AP2M1 IFT22 HAPLN1 TK1
THY1 HRNR JPT1 TMEM37 NDUFB2 TUBB4B EEF1D HINT2 EEF1A1 COMMD6 NEDD8 C22orf39 PRPF19 IFITM3 MPRIP SMARCB1 CTSL RPL41 PARK7 SLC25A6 NELFE NEK6 CYBC1 EDN2 MRPL41
C1orf198 RPL37 ZNHIT1 RPL17-C18orf32 JPT2 CIAO1 PSMG4 VPS72 NREP MVB12A SLC33A2 PFN2 LSM2 SLC25A1 VDAC3 SUMO2 CSK PARD6G SEPHS1 ANXA8L1 TNFRSF1A ICMT RPUSD1 AK5 SRI
SCRN2 SSNA1 CAPN2 IPO4 NUBP2 MRPL20 POLRMT EDF1 RPL22L1 BOK GRHPR ELAVL1 RPS3A HINT1 PIKFYVE ARL4C DPYSL3 RASSF7 CHCHD1 DPM3 IDH2 ISG15 MRPL34 OBSL1 DHRS4
ECI2 MRPL12 CBR1 COX6B1 RUVBL1 MTHFD1 MCM3 MID1IP1 TCEA2 POC1A IRS1 DNAJA1 FHOD1 TPGS2 MUSK FEN1 RUSC1 PNKD TNS3 HDGFL2 SNU13 JDP2 AHNAK2 MVP THAP11
SNRPC PIMREG ATP5MC3 NUP62 ANXA2 SPPL2A ZDHHC12 RPS29 L1CAM RPL39 S100A9 HMOX2 BRI3BP RPS2 TUSC1 SCO2 NEURL1B EIF2S3 HAUS4 EIF6 RNASEH2C EI24 BOLA2B METRN DMAC1
MRPL43 RAN SNRPB LAPTM4B OXLD1 HSPBP1 A1BG CPNE2 RPL9 MAGED1 GSTO2 COTL1 DHCR24 ERI3 PRMT2 SSBP4 FANCA NUDT8 PDLIM4 CDT1 S100A10 PGM1 PPM1F HNRNPA1 KRT8
FIBCD1 CCND1 POLR2E IL18 NAA38 ANKRD39 KDELR3 NPM3 RPL21 DDIT4 THAP4 TMED4 NONO LHPP MANEAL ANXA11 DCBLD2 CLEC11A NDUFA7 PPP1CA IQSEC2 MELK HYAL2 TMEM177 PDPN
NDUFS6 TXNRD2 RPL14 NDUFS2 SLC2A4RG MRPS25 KRTAP2-3 CALB2 C12orf57 AKIP1 NCKIPSD RPL29 FIBP MIIP LPCAT4 VPS26B JPH3 PXMP2 BIRC5 CDCA5 ID3 MAGED2 CENPV GTPBP3 GPC4
GPC1 SERPINB6 ADRM1 RABAC1 PSRC1 ASAH1 GADD45GIP1 GNB1L TRAF7 THAP7 MAPK12 FXYD5 POLR1A CMTM7 ATP5PF TNNT1 UCK2 SMAD3 TTLL12 GUK1 CHAC1 RPL36A-HNRNPH2 NSD2 MAT2A NES
CSNK1E GLRX FKBP9 KCNMA1 RPS12 NME1 DDTL FAM114A1 LGALS3BP FSTL1 TMEM98 MRPL52 TXN2 PSMB6 TUBB2B PDIA4 BABAM2 SCCPDH GPX4 TMED9 FHL2 TMEM256 GPX1 NXN CCM2
ZNF511 STMN1 DYSF TMEM9 RPL37A FAM89B DBN1 HMBS CDC6 ARPIN-AP3S2 GSN MFAP2 BMP4 SDC3 PDIA6 STUB1 FES DIPK1B ANP32B VDAC1 SNX17 STK25 STMP1 TSR3 PSPH
FOXP1 NME2 SEC13 ANP32A PXMP4 CST3 SCARA3 TRIB3 SOX12 ACOT7 HSPD1 ZNF749 EIF4E2 HDDC2 CDKN2C UBE2D4 ZNF580 P3H3 STARD7 CCDC3 FAAP20 RPP21 IRAK1 GNAI2 FOXS1
MRPL55 TMEM179B GPX8 FKBP1A UXT ACKR3 CDC20 MAP4 RPL35A ROGDI TIPE1 MARVELD1 ARHGEF39 KCTD14 SLPI RNPS1 BOP1 RABIF EDARADD TGFB1I1 TRAP1 UBTF ETHE1 CD320 LY6E
LGALS1 ROMO1 NF2 SMAD6 PLPP2 PTGES2 PPM1M CENPB JOSD2 P3H4 PCIF1 RTF2 PPP4C IFITM2 NUDC LMNB2 PARVB PEMT TPT1 TMEM106C EIF3F EHBP1L1 SUV39H1 TRMT2A AGTRAP
MSRB1 ENC1 GPS1 MSMO1 MAP4K2 ECHS1 ZCCHC17 BLOC1S1 CLPP TLE5 SLC27A4 INTS10 RPL10A ADA LOC112694756 EBPL DCBLD1 PRDX5 MRPL54 KCNJ3 TIMM10 TOP1MT TAF6 IDH1 CERCAM
COMMD7 SELENOH UQCR11 CRTAP UBE2C COX14 POLR3H HNRNPA3 KLK6 C8orf82 UBE2L6 PSAT1 FADD MICOS10 SLC29A2 CMTM3 PDCD2 MYBL2 BEX3 RPUSD3 MRPL16 MRPS18B BRICD5 ETFB MTG1
MRPS2 ELOB BCKDK RPP25L PAQR4 BABAM1 ILF2 TBC1D24 RAB7B KNOP1 KIFC1 PYCR1 PTOV1 GLI2 NT5C3B BRD3OS HRCT1 CLDN4 NPDC1 NIN AIG1 KEAP1 TRADD KDM1A PLOD1
PARP1 PINK1 CTXN1 DYNLL2 PLAUR NMU ANXA10 SYT17 EPHB6 TOMM5 BRK1 RBM14-RBM4 HERC2 GSTK1 NPLOC4 COMMD1 FDXR LDHB DBNL TRIOBP CSDE1 PAPSS1 DCPS PRPF31 TSPAN5
NEFL CTNNBIP1 CKLF-CMTM1 CCDC9B PPIA CNFN NRM SNRPA STX10 CAMK2G UQCRQ VANGL1 NDUFV1 C11orf68 PRELID1 ARPC5 NHP2 CAP1 NUTF2 CALM2 FLOT1 FXYD6-FXYD2 UBE2I DGCR8 RSAD1
GNPTAB IGFBP5 DYNLRB1 AURKB ECI1 DDX54 MMACHC RHOF PARP2 SLC27A5 SRSF9 PSMA7 CBX7 THYN1 ARL3 PRRX2 NOL3 B4GAT1 RGS19 C11orf24 CUL4A B4GALNT1 TPGS1 RRP36 MTLN
GNB1 SLC1A5 RAB26 C19orf12 APEX2 RPS25 MESD GNA12 UBE2L3 KIAA0930 RECQL4 HSD17B10 EHD2 TMEM141 MPZL1 LINC02762 POLA2 PPDPF LFNG TAF11 THOC6 DCTN3 CHCHD5 ARPC2 PDCD5
MARCKSL1 ATP5PO ALDH1B1 WFS1 HSPE1 JMJD7-PLA2G4B RPS19BP1 SPSB3 UBA52 SPATC1L DHRS4L2 LPCAT1 LRIG1 TSTD1 NAP1L1 OLFML3 CIB1 TGFBI SERBP1 HDHD5 NCAPH2 DALRD3 DTX2 UQCR10 ASIC1
TEX264 C19orf53 DEPP1 ABLIM1 CISD1 SLC25A10 VPS4A SMYD2 FZD2 PALM AHNAK C19orf33 NAA10 GPRC5A PLCB3 TMSB15B SOAT2 NAXE RRP7A MRPL48 YBX1 HAGHL CSE1L PCYT2 KCTD15
WDR18 CD9 ACOD1 SPRYD4 MRPL30 POLR2I SAMM50 SPSB2 RPLP2 FKBP4 C15orf61 PMM1 SAMD1 MGST3 ADAMTS12 PMPCA FXN FSD1 EXOSC5 CD81 LMNB1 SH3BP4 SLC35D2 RPL3 ANAPC15
SERPING1 RMI2 DSN1 DLL3 MYO9B QPRT PPP2R1A DCXR THEM6 PJA1 MTHFD2L YWHAH NCF2 DEXI ZC3HAV1 PTK7 TSEN34 TMEM53 NFIB LYPD6 PRXL2B CCDC142 SUN3 EIF5AL1 SH3D19
MYL6 TIMM13 DNMT1 LAMTOR4 NLRP2B MTHFD1L COQ4 CAV1 ADD1 B4GALNT4 CYREN ERGIC1 CNN3 MMP24 PFKL IGF1R JUND NINJ1 FOXM1 APLP1 RIMS3 TROAP RPL12 GID8 APEX1
MAB21L4 NUDT14 GNPDA1 CDA RTL10 ZNF71 DTD1 MMP2 SYNJ2BP ITPKA CERK CHCHD6 NELFB COX7A2 SLC1A4 CTSB MAP1B MGAT5 TMEM147 POFUT1 SSR3 MAN1B1 PYCR3 NUDT15 SDC2
ADAR IFI27L2 TOMM7 STK32C SF3B5 WDR76 CTSC CBY1 KAT2A JTB MDH2 CINP COX4I1 F12 FBL SMCO4 CDK2AP2 TRABD FANCG CAVIN1 TXNRD1 OST4 MKI67 C1QTNF2 BMERB1
CMBL SNX21 COMTD1 SLC29A1 ZNF593 RPN1 BCL2L1 DPYSL2 MBOAT7 PRR5 ANKRD13D GRK6 E2F1 MOV10 WDR5 MED22 KIF20A MICALL1 SDHAF3 SOD1 TKFC HILPDA FLYWCH2 COA4 ZSCAN2
SPC25 NSDHL TRIP13 LRRN1 SPECC1L SNX5 ANTKMT KCTD17 PCOLCE CHST12 NAT14 HACD3 RANBP1 SNAP47 HADH ABHD14B CCDC74B COPS6 NPC2 NDUFA8 CLNS1A ATP5MF ZBTB45 SEPTIN9 HDLBP
GLB1 E4F1 RAI14 PAICS CCNQ AP1M1 CYB561D2 SNTA1 PUSL1 MN1 TLN1 CCT6A PXDN STRA6 TNNT2 RRP1B NDUFA3 PEF1 BOLA3 PSMG3 SOX4 MAGED4B AP2A1 NAB2 ZMYM3
SRD5A1 ITGB1BP1 TTF2 CUEDC1 BEST1 HMX2 NDUFA2 RCAN3 GAS6 EVL CHST14 MANBA DKC1 PFKM DUSP9 CKB PTRH1 RTL8B PNPLA6 EPDR1 SPATS2L ITGAE EIF4EBP2 INTS5 C6orf15
SMARCD1 PKMYT1 SDHAF2 MRPL4 CBX1 RPL26 SPC24 TMED3 PHLDB2 EML3 CNPY3 TBC1D14 SDF2 ACTG1 CZIB TMEM54 KNSTRN EXOC3 FN3KRP FIS1 EXTL3 TSKU METRNL IGFBP6 STARD8
RASSF4 SOX9 TMEM238 RHOBTB3 ITGA3 MSTO1 TBC1D1 DSCC1 IRF2BPL TBC1D9B S100A4 HAUS8 TAC4 GTF3C5 PSMB4 SLC22A17 PRIM1 SRP14 ANKRD9 RAP2B KCNG1 HNRNPD CA12 LCMT1 CSKMT
PHLDA3 RAB43 NDUFS5 ADI1 PFDN1 RARRES2 WDR54 GALNT17 SARS2 MRPS7 TSPAN17 PCBP4 POLDIP2 NIPSNAP2 VARS2 AMPH TIMM8B FSCN1 TMPO CAPNS1 RPL4 GUCD1 SPATA33 DNPEP NUDT2
PGRMC2 NAE1 TGFB2 NFE2L1 TPST2 RPL39L CTPS1 YIF1B RNF216 SMIM29 PCBP2 RNF141 MOB3B TNNI3 OIP5 TBCD SPEG PRAG1 PRR5L NSG1 NCK2 GEMIN4 TTL RNF103-CHMP3 CHAF1A
SSR4 TP73 CPSF4 P4HB HRAS SLC48A1 NUDT18 TACR1 RCC1 HMCES C2orf68 TRIM28 FUCA2 PRDX3 DUS2 ALOX5 NUCKS1 ANAPC16 SYTL3 LAMA5 HMGN3 RUNX2 SEPTIN11 ADORA1 POMT1
REX1BD FDFT1 AP4M1 EEPD1 IGSF9 SIPA1 TMEM250 DBI MGMT PNKP TNRC18 MCRIP1 TMEM107 TRMT112 MYH10 POLD1 DFFA GMPPA KANK2 DNLZ TWIST2 GSDME GIT1 MYL2 CLSPN
STN1 TRIM56 PFN1 PHB2 CDK5 LRPAP1 ATG10 PCBP1 NDUFB1 FANCF MAPKAPK2 APOL1 MCM7 SCRIB KIF22 SMIM12 GAPDH B3GAT3 CHCHD2 DAAM2 GSTO1 LDLRAD4 S100A2 GNB5 NIBAN2
PGAM4 MOGS ZNF581 ZNF599 SF3B2 NCBP2AS2 TIGD5 CSNK1G2 JMJD8 PODXL NDUFV3 NCOR2 SPCS3 CDIPT ALDH3A2 HIRIP3 BLVRA PDF TIMP3 RFC4 RNF144A SSH1 USF2 KXD1 KLHDC3
CCNJL ATP6V1F CAMK1 RHOC S100A6 KHK ZCCHC24 MVD RABL6 ASF1B TBC1D5 PPP1R14B RHOBTB1 HENMT1 COX6A1 HDAC7 PLEKHJ1 TTC39C ST3GAL2 CEP250 DCAF16 IDH3B INHBA LRIG3 HEBP1
WNT5B CARM1 SIGIRR VSIG10 SSU72 UGP2 COPZ2 SMARCA4 GNAS TP53I3 DPCD PACS2 CCDC85B SFRP1 SEPTIN5 METAP1 AKT1 PARVG MORF4L1 NDUFS8 LDLRAP1 DPEP3 RCCD1 PGLS MYD88
YWHAQ SLC6A9 RPS27 SLBP ZFAND2B RTN4R WWOX PSMB9 FKBP1C SH3GLB2 PPM1G ZFPL1 CRADD MRPL46 TMSB15C PBK SLX1B SSRP1 WDR13 CASP6 JRK RNF213 TMEM120B RXRA POLR2F
SUGP2 SDR39U1 SRPX PEBP1 CHST6 TOP2A DDX17 ERBB2 RNF26 PWWP3A PYM1 CLDND2 DDX41 MDFI VAMP5 AMOTL1 TEDC1 NDUFA11 ARLN PRPF8 CUEDC2 ARHGEF1 FASN ZDHHC24 EIF2AK4
ZNF598 INTS1 IFI27L1 FANCD2 PHF19 NDUFB6 TRMU MFAP3L THOP1 DDB2 RTKN RNF166 FTO MYCBP WASHC5 OSBPL10 SLC19A1 ACSS2 GNB2 MCRS1 ADGRD1 C11orf71 FDPS ARRB2 EPB41L1
RNF135 PET117 TGM1 DAZAP1 FBXO44 COG8 SEMA7A SRSF5 ERGIC3 MT2A TM4SF1 C16orf95 GTSE1 CITED2 PPIC WNT6 C1QBP OSBPL5 POLD2 ATP5F1A SNUPN ZFP64 KCNC4 VAMP8 PCK2
SRXN1 STK39 ZNF174 MAGEF1 QSER1 NRGN PROCR VASH1 ADCK5 UQCRC1 C1QTNF12 MTAP BMP7 TUBGCP3 ZNF706 RBMX ARSI CDCA7L RHNO1 MTFP1 SH3BGRL GGCX HMGA1 DVL1 PDE4A
ATP5F1B PDLIM7 WNT11 MRPL37 RAB11FIP4 RNF4 CBX3 FOXF2 ANXA1 BCL11A ACTN1 ENDOD1 RFTN1 ATP6V0E2 CEP131 EXOSC2 SH3PXD2B LMCD1 MRPL58 NCAM1 TRIM16 PRKAR2A TCF7L1 C1orf216 YPEL1
SLC7A11 CHAF1B MIB2 COA1 FBXL15 NPRL2 ZFYVE19 ELAC2 ENOSF1 FAM47E-STBD1 FAM120A TXNDC5 SAPCD2 EFHD2 CCNF ZNF704 FRMD5 PIDD1 SLC7A5 CTSH NOL12 GSTZ1 AMPD2 RER1 SIKE1
NME6 SPSB1 MRPS21 ENDOG C1orf174 MAST4 CD70 SALL2 C1orf35 ESPL1 KLF13 RSL24D1 SUMF2 FLRT2 GPRIN1 PRR11 MRPS16 MDK TLCD3A HDAC1 CDPF1 BUB3 NPRL3 TRIM7 MAPK1IP1L
ZMYND19 XBP1 ABHD10 WWC3 HSD11B1L SH3RF3 LRRN2 TUFM RPL38 COL4A1 ARPC5L ING5 MLST8 SH3PXD2A ADRA1B CCNO MRPS23 LRRC75B PRPS2 AARD CHMP6 PSORS1C1 ARSA FRMD8 FBLN1
FAM162A SHMT2 SPACA9 ALKBH4 SNF8 AK1 TLNRD1 DMAC2L ALDH7A1 CACYBP MT1X HDGF ZNF248 PIGC RGS12 SERTAD4 EHD4 MGAT4B HMGB3 MAZ RAMP2 RNASE12 BEAN1 COX7C TBC1D4
SMIM10L1 NTAN1 LYSMD2 FGD1 SIRT3 CYTL1 PCBD2 ADH5 MRM2 DHPS PCDHGA1 NRSN2 CASP4 THOC7 ACOT4 SLC38A2 C15orf40 CYB5B FBXO9 GLRX5 SPTB OXA1L CHTF18 ATP5MG MALSU1
HECW1 SERP1 PSMB3 DOCK2 ERH ZNF544 MXD4 NDUFS7 ADORA2B ASPHD2 DUS1L CD151 CNN2 CCDC71 BORCS8 HDDC3 MICAL2 MBTPS1 BIRC7 MAD2L2 HR SH3BP5 RNASEH1 MLLT11 TENM2
RHOG TEAD2 UBE2G2 MRPL18 ALDH16A1 ST6GALNAC5 APEH CYFIP2 AUNIP ALKBH5 AIF1L WIPF1 FOXO6 PIANP NAGK SDHAF1 LCK FBXW2 CEBPG EIF2B1 FAM120C GEMIN6 FGF21 CENPVL3 LASP1
COL5A1 PON2 EID2B MRPL49 LOX INPP5J GTPBP6 ARHGAP1 RBBP4 MMP14 VMA21 VGLL4 DKK3 EIF2AK2 PSMD4 GLT8D1 ERCC6L CETN2 TALDO1 NHSL2 KHDC1 XRCC6 NCS1 MAP3K6 PRAF2
LCTL GXYLT2 PLCE1 ZBTB42 RAB5C RIOX2 CHST10 NIPSNAP3A TMEM203 TSEN54 RBCK1 KCNN4 BACE2 MPHOSPH6 SMAGP PEX39 TP53I11 XPOT PPP1CC MRPL11 CENPT SPAG5 FOLR2 NOP53 RRAGA
MRPL53 NAA40 STIMATE MAVS BID ELFN1 MSI2 SNPH TRAPPC9 HINT3 SVIP EME1 MIEN1 YDJC EEF1AKMT4 ZBED11 CHID1 IDH3G DHRS13 RUNX1 DYNLL1 RAB40B CROT BORCS5 ETV2
EIF3I PLCD1 SCX WIPI2 DDX24 ADGRA3 TBC1D13 ALKBH2 LRRC45 FBXW5 QTGAL SLC38A10 TPRN ALPP LBHD1 GNAL NAP1L4 RAC2 MRPL15 PLAC8 GLIPR2 DUT ARF3 SLC12A9 CREB3L1
R3HCC1 VSIG10L CCAR2 SEH1L SEPTIN3 RAP1GDS1 ZMYND8 TXNDC17 OPLAH CASTOR1 ARHGEF19 RHBDL3 DSTN PPAN-P2RY11 SRR RABEPK MRPS10 MOSPD3 HSPB2 IVD DARS2 CKAP2L RMND5B TK2 UQCRFS1
CORO2A C9orf78 URI1 C20orf96 SMARCC2 PHLDB1 METTL1 MISP STAB1 GEMIN7 RAB8A RAB6B LMF2 HOXB13 MED25 RGS3 NCAPD3 CHAMP1 KPNB1 TMEM255B BDH1 RAPGEF1 ATP5IF1 ABCF2 DNASE2
BTBD3 RGMA CDCA7 B9D1 TRIB2 ELOVL5 MEA1 NT5M LYRM4 FAM234A PPP1R26 GMDS BCS1L CCNG1 LDOC1 CAPZA1 CCDC12 RPS9 PLAT SNAPIN ATL3 FBLIM1 EPS8L2 CCDC8 KIAA2013
MLXIPL FAM156B EPB41L4B EXOSC4 UNC119 GNAZ MRPL9 NOB1 FTSJ1 RUVBL2 SOX18 TCEAL2 NICN1 NUDT16 RAD54L CRTC3 PDK2 MRPS5 POLR1E AK4 TRIM32 TRIP10 RSPO4 SIRPA CAMKK2
EXO5 LIMCH1 MCM4 USP13 MED11 SLC9A3 ELOVL1 TIMM10B HMGN4 CENPO CPSF1 KCTD20 SZRD1 CCDC107 SMYD3 ADD3 SLC12A5 COX6C P3H1 XRCC3 SFXN5 TCF15 DPH5 ZWINT TMPRSS3
TLN2 PID1 TMEM120A NDUFS3 ENHO MACF1 MRPL40 ISOC2 ST3GAL4 RECK FUOM HOXC11 EMID1 AEBP1 NFIA ISCA1 NPEPL1 TIMP2 RPL22 CAMK4 TMEM158 SFT2D3 TMEM271 ACO1 ST3GAL5
LMAN2 KIF4A TPD52 EXOSC7 CRLF1 MED16 TLCD1 CROCC AIFM2 TRIM45 ZNF446 PARP12 ELMO3 CCNA2 TGFBR2 MCUB SORD RETREG2 CPA5 ITPKB HSDL1 MTFMT PSMD2 EMB YEATS2
UBL7 COL1A1 SEPTIN8 SEL1L3 NRDC ACAA2 SERGEF CUL9 PRAME SLC25A3 ATPAF1 SRD5A3 SDHB NDUFB4 ADCK2 BCAP31 ARL6IP5 TCOF1 CEBPZOS NUDT1 CCBE1 GPX7 SUOX FAM50A CSTF3
RAB40C DSE SVBP MAGEA11 TMPRSS5 RAB11A BIN1 RPS10-NUDT3 PPP2R2C PTTG1 TRAPPC3 AURKAIP1 GPAT4 ZNF404 DEGS1 CCDC127 DOK1 NACC2 COL9A2 PLSCR3 PMVK VAMP3 NDC1 CMPK1 TCFL5
SLC35D4 SCARB2 SEPTIN6 PTGES3 NUDT21 TMEM92 TARBP2 ANP32E TECR NAGA PPIE TMEM69 ANKRD52 ERCC3 C5orf46 S100PBP MKNK2 SYTL1 ABHD14A CASP3 UBE2J2 NDUFB11 POLR2H SNX7 MRPL24
ANKRD2 AFG3L2 SIGMAR1 CCND3 TUSC2 ATP5F1C ANKRD11 TSPAN3 MAF1 AGAP3 SYDE1 MRPS14 RNPEPL1 FAM219B POLR2D METTL3 EMILIN2 DYRK2 CCDC124 KIF20B DYNC1H1 PECR KRT33B TIMM8A BIN3
NLE1 DMKN CACNA1A KCNMB4 FAM20B RTCB KATNB1 SEC61B NUDT3 BCAT2 ACACA TSEN15 MYDGF MAMSTR CDC42 COMT B3GALT6 C21orf58 AGPAT2 ADAMTS15 GM2A IER3IP1 MUC3B PLAC9 NQO1
PATZ1 MRPS27 FBXO2 HUNK FLOT2 GRAMD4 MAP3K4 MFSD2B CTU1 RIPOR2 RIPOR1 AFAP1L1 MORN1 ZNF395 OTUB2 SPACA6 HOXC6 HPS6 COPS7B PDGFA TADA3 MINDY4 CNOT9 GNG5 COL18A1
MBOAT2 CORO1B COMMD5 TTC3 RAD51 CLCC1 TPD52L1 KIF18B AKR1B1 RAB27A TMEM121 SH3KBP1 MAP4K4 BLOC1S4 TUBB4A PSME1 ALDOC MIEF2 RBIS ZNF358 ABHD12 YBX2 SHROOM1 GALNT2 BET1L
INTS11 IQSEC1 ORC3 PHYHD1 MACROD1 LIPT2 MT1E TAGLN2 PGAM5 MRPL44 BTN3A3 TRAF5 PRIMPOL FOXN3 UBXN11 NCAPD2 KRTCAP2 CCT5 B4GALT7 MND1 NUDT22 ANKS6 IGBP1 MYBBP1A SELENON
CHST3 COL13A1 PDK3 PLP2 STRADA LRP3 SRRD ATP5ME FLAD1 FUZ TTYH3 POTEF GPC6 ACCS SV2A MSL3 CCDC34 VPS51 GGT1 DHODH CRYL1 E2F2 PYGO2 N4BP1 CHPF
HMGA2 PLXND1 REEP2 VEGFB TMCC1 KIAA0232 BATF3 ADGRB2 SHPK SLC16A2 CCHCR1 C19orf73 MAPK14 CCDC137 PRR36 HNRNPA0 CENPA SMPD4 UBE2K RPL36A PCYOX1L PLCB2 C1QL1 C5orf24 CENPF
ISCU PAPSS2 PRICKLE2 EMD ZNF83 PIP4K2A ASB13 CCDC74A ZNRD2 SORBS3 DERA EEF2KMT PKIG ARRB1 TMEM115 SOWAHC MPLKIP FAM241B SLC2A10 PRNP SPIDR KCNIP3 PEX10 MLEC WDR3
CALU KATNAL1 SSR2 HOXD11 VPS29 SAMD11 ARL2BP PHETA2 LRRC3 SDHA ZFYVE21 EPHB4 PALM3 MRPL23 ARHGAP31 TMEM14A DNAJA3 ANKZF1 C1QTNF6 PTGR1 FAM131C DHFR DCHS1 NYNRIN TTI1
CDK6 INHBE C12orf76 ATRAID TMEM161A SNRPD2 TLR4 GOT2 CLMN MCM10 RIOX1 TICRR PITPNM1 ZNF239 INCENP PBX1 CTIF MCF2L CSDC2 FDXACB1 ARHGEF10L CALR PANX2 PCDHB5 CSTF2
SNX18 PHLDA1 CCDC152 EXOSC6 FOCAD CAPN5 NEIL3 ARL10 RILPL2 FAM217B SIX5 TMEM186 KDELR1 TUB OGFOD3 COL16A1 MRPL38 CFH RPP30 CRMP1 SURF1 NADK MEAF6 FRY ALAD
NR2C2AP LRMDA NOL4L RGS10 SWSAP1 PRELID3B LOC102724560 MYRF TRIM69 APOBEC3C CEBPD TUBA4A INPP4A OSGEPL1 PRELID3A UBE2F PRDX2 SLC25A15 ZNHIT3 SKA3 CDC123 EDEM2 PSMB7 HNMT MRPL19
SPAG7 NR2F2 MEAK7 LRRC28 KLHL25 CXXC5 INSIG1 RAB31 SLF2 VKORC1L1 SLC12A8 UBE2T TSHZ3 ELOVL6 CAMK2N1 CDAN1 FBXO17 CENPI PARP9 LDHA TPTEP2-CSNK1E FAAP100 SNRPD3 SF3B4 COLGALT1
WRAP73 DUSP22 CCNY WNT3A ETV6 PSD4 ZNF789 PTPN3 KANK1 GIT2 NUCB1 TRIM58 LACTB MYPOP SERINC2 TLE1 TECPR1 TIMELESS AQP11 CMC2 ZHX3 TRABD2B ZNF74 ABCB9 CBFB
ZNF467 TRAPPC2L SND1 HDAC11 LZTS1 FUNDC2 CDK2AP1 EVA1A TOR2A NEUROD1 SHISA4 RAVER2 DCAF12L2 HGH1 ZBED1 CHURC1-FNTB CDC34 LRRFIP1 PTDSS1 EFNB3 EHD3 ISCA2 PRKCSH NIPA1 RTRAF
DCTD C19orf81 TMEM176A XXYLT1 MVB12B KISS1 RHOT1 SKA1 TCP11L1 ABCF3 CAMK1D CCDC102A RYR1 TRIM25 UNG ABHD8 SHFL C2orf72 PYDC1 ZNF487 EPHX2 STIM1 INO80E MOB2 ANAPC5
BCAS4 STAC SLC39A3 TAB1 OGDHL SACK1H SNX33 MRTO4 KCNK6 RAB20 LMO4 HS1BP3 NADSYN1 SAYSD1 TNFAIP1 SYNC ZNF302 GSTP1 GLYAT NUP210 C1orf21 ARHGAP29 SLC40A1 PPP1R13L DNM1
BNC2 ANO10 PTGFRN IFT54 DEF8 MPND FUT8 PRKDC OGG1 PRRC1 LRP8 RNF220 CORO1C HMGB1 SLC66A2 SHCBP1 RNASEH2A
